Organism: Homo sapiens
Source: Harmonizome dataset NIBR DRUG-seq U2OS MoA Box Gene Expression Profiles
Set type: drug perturbation
Association: gene-drug perturbation associations by differential expression of gene following drug perturbation
Measurement: gene expression by RNA-seq

Increased expression (46):
COPZ1, VAPA, PGP, TNNT1, MAPK12, RPS9, CDC20, FAU, RHOG, RPL31, GNAS, NDUFS5, PCBP2, MORF4L2, LAGE3, PSMB3, UBC, CSNK2B, POLR2L, SSNA1, PRRX2, CUTA, FBL, ZNF740, NOP53,
NDUFA11, ABHD14B, LGALS1, PSMB5, NME1, RPL37A, ALPK1, RPS5, IMPDH1, COX7C, SH2D5, SNU13, IFITM3, RPL18, RPS2, MYL2, GUK1, ATP5F1E, TAF10, KRT18, SLC25A6

Decreased expression (51):
- POTEF (POTE ankyrin domain family member F)
- HNRNPD (heterogeneous nuclear ribonucleoprotein D)
- HNRNPA2B1 (heterogeneous nuclear ribonucleoprotein A2/B1)
- RAP1GDS1 (Rap1 GTPase-GDP dissociation stimulator 1)
- SLAIN2 (SLAIN family member 2)
- PFDN1 (prefoldin subunit 1)
- PCBP1 (poly(rC) binding protein 1)
- YBX3 (Y-box binding protein 3)
- DUSP2 (dual specificity phosphatase 2)
- ELAVL1 (ELAV like RNA binding protein 1)
- DPP3 (dipeptidyl peptidase 3)
- ANP32E (acidic nuclear phosphoprotein 32 family member E)
- PLIN2 (perilipin 2)
- TFDP1 (transcription factor Dp-1)
- USP9X (ubiquitin specific peptidase 9 X-linked)
- WNK1 (WNK lysine deficient protein kinase 1)
- NDN (necdin, MAGE family member)
- NAA38 (N-alpha-acetyltransferase 38, NatC auxiliary subunit)
- PSPC1 (paraspeckle component 1)
- GBA2 (glucosylceramidase beta 2)
- RAD17 (RAD17 checkpoint clamp loader component)
- ATP6V0C (ATPase H+ transporting V0 subunit c)
- ACTG1 (actin gamma 1)
- ZPR1 (ZPR1 zinc finger)
- ATP6AP1 (ATPase H+ transporting accessory protein 1)
- TMED10 (transmembrane p24 trafficking protein 10)
- PPP2R2C (protein phosphatase 2 regulatory subunit Bgamma)
- SLC4A2 (solute carrier family 4 member 2)
- FBXW7 (F-box and WD repeat domain containing 7)
- CKAP5 (cytoskeleton associated protein 5)
- ACAA1 (acetyl-CoA acyltransferase 1)
- ZNF281 (zinc finger protein 281)
- ZNF574 (zinc finger protein 574)
- ARFGEF2 (ARF guanine nucleotide exchange factor 2)
- ABHD14A (abhydrolase domain containing 14A)
- IDI1 (isopentenyl-diphosphate delta isomerase 1)
- WSB2 (WD repeat and SOCS box containing 2)
- HNRNPDL (heterogeneous nuclear ribonucleoprotein D like)
- NDUFAF2 (NADH:ubiquinone oxidoreductase complex assembly factor 2)
- TBC1D31 (TBC1 domain family member 31)
- BCL7A (BAF chromatin remodeling complex subunit BCL7A)
- HNRNPA1 (heterogeneous nuclear ribonucleoprotein A1)
- SHQ1 (SHQ1, H/ACA ribonucleoprotein assembly factor)
- ABCC5 (ATP binding cassette subfamily C member 5)
- SP100 (SP100 nuclear body protein)
- SFTPA2 (surfactant protein A2)
- STMN1 (stathmin 1)
- TBC1D14 (TBC1 domain family member 14)
- PEPD (peptidase D)
- NABP2 (nucleic acid binding protein 2)
- TBC1D20 (TBC1 domain family member 20)

Set: CA-96-UO48_10uM
Dose=10uM, 4,4'-Dimethoxybenzil, Carboxylesterase Inhibitors targeting CES1, CES2, CES3, CES1P1, CES5A (Novartis, 71043)
Link: https://pubchem.ncbi.nlm.nih.gov/compound/71043
